# Etoposide

Organism: Homo sapiens
Source: Enrichr library LINCS L1000 Chem Pert Consensus Sigs
Set type: genes differentially expressed after treatment with a drug or compound
Resource: https://maayanlab.cloud/sigcom-lincs/#/Download

Up-regulated or higher (247):
LIMK2, TUFT1, CES2, SERPINA1, AMIGO2, UQCR11, BLNK, ISG15, GSPT2, FHL1, TST, IFI6, GBP2, PERP, HES1, SCPEP1, KRT16, GSTM3, FAS, CD52, DUSP6, FBXW7, ATF3, PHLDA3, HBEGF,
EEF1A2, AEN, ANXA4, ZNF195, MDM2, SDC4, SPATA20, PLK3, EPS8L2, CAMK2N1, RETREG1, LTB, PLK2, TXNDC9, BTG2, LAMC2, AKR1C3, RTP4, GPX2, DUSP11, IFIT3, TP63, CROT, RECQL, CCNG2,
SERPINB5, PTPRE, S100A4, DSP, ITGB4, CNPY3, BHLHE41, RPS27L, NFKBIA, FBN2, SLC30A1, INA, BCAS1, LGALS3BP, FLT3, IL1RN, DUSP5, MX1, ADIRF, DGKA, EAPP, CXCL10, VAMP1, TRAPPC2, RTN2,
TRIM22, ELK3, IFI27, CA2, KRT18, RNF128, IFIT1, NME3, MORC4, GPR87, TM7SF3, DNAJB9, TAP1, SDC1, RELB, F2RL1, OPTN, FUCA1, GDF15, DDB2, LIF, SEL1L3, TBC1D9, GAMT, NVL,
MYBPC1, TMEM165, ADRB2, F5, PHLDA2, ANKRA2, FXYD3, LAMB3, NAT1, FBXO2, AIM2, GREM1, S100A2, ITGA3, CXCL8, KRT7, CXCL9, CALML3, IRF7, MYRF, MXRA5, SIK1, MAF, POLD4, FDXR,
EGR2, SESN1, CYP3A5, TNNI2, PIDD1, THBS2, INHBA, ADO, GOLT1B, GSS, SNAI2, AHR, KRT14, PTPRM, PLXNA1, DUSP14, TNFRSF12A, ATP6V1D, KRT13, CDKN1A, GPX1, FZD6, ISG20, BAX, ADH5,
PRNP, NRIP1, RAP1GAP2, AASDHPPT, TIGAR, DDT, RHOD, SLC38A1, GADD45A, RAB40B, RAMP1, DEGS1, SGPL1, KRT6A, CSTA, SEMA3B, MYL6B, STAT1, TIMM8B, FHL2, BLCAP, TRIM8, BEX4, INPP1, LXN,
STK17A, ZBED2, NDUFB1, EPHA2, KRT8, TNFRSF10B, IRF9, ABAT, ZMAT3, UCP2, ARHGEF3, NR3C1, SFN, PPP1R3C, PGF, AREG, TRIM29, CADM1, TRIAP1, TNFSF10, APOBEC3G, GPX7, ETNK1, CCDC90B, RFX5,
PLAT, MICALL1, LRP10, MET, FIS1, BTG3, LAT2, JAG1, SP110, PTS, TM4SF4, PSMB8, IL32, TOB1, KRT17, DUSP4, S100A14, PSMB9, IER5, THBD, ANXA10, PLXNB2, GOLGA8A, TSPAN1, MX2,
TP53I3, FEZ1, GTPBP8, CYB5R1, TRAPPC3, PYCARD, CFB, CXCL13, PIEZO2, CLDND1, IL1B, VDR, COL4A5, MXRA7, PCLAF, AHNAK2, MCL1, SLC20A1, ECM1, SCAND1, BCL2L1, EVI2A

Down-regulated or lower (244):
MGP, TIE1, LAPTM4B, OLFM4, TACC3, CSGALNACT1, HMMR, RPS6KA2, NCAPG, TUBB, ABCC4, ELOVL5, NUDT21, TYRP1, AUTS2, PMP22, HJURP, ASPM, HNRNPA2B1, CD163, LBR, YES1, AQP4, RACGAP1, CPM,
S100A12, KIF4A, SCD, LEFTY1, NCAPH, PHGDH, GTSE1, NR2F2, AZGP1, ADGRA3, MBNL1, SPARCL1, UNC13B, TCF7L1, PRC1, CDCA3, LARP1, GAL, CLDN8, YWHAZ, EMP2, BPI, RAB8A, ZBTB16, PTCH1,
RARRES1, MS4A3, CNR1, PCSK1, ENG, YKT6, BLM, NSD2, NDC80, SPAG5, NOTCH2, VWF, CLC, CCNA2, QPRT, RPIA, CREB3L2, KDM1A, CDC25B, PTBP1, KIF18B, SPC25, PRPF8, HSP90AB1, PBK,
GATAD2A, PODXL, ENO1, PSRC1, UBE2S, PTGER2, KIF15, CENPA, NRN1, TROAP, LAMA4, TCP1, BORA, TPX2, TFPI, ANKRD27, BUB1B, KIF18A, AURKB, RAD54B, MMRN1, HSPA1A, TSPYL5, LGR5, BIRC5,
COL1A2, PRG2, RBP1, HMG20B, PSIP1, HNRNPH1, EFEMP1, RAD21, ACSL1, FOXM1, OIP5, CIT, EPCAM, CDKN3, SLC39A8, LYVE1, ESPL1, TBC1D16, KPNA2, UPF2, HSP90AA1, LMNB1, CEP55, TAF15, ARHGAP11A,
MCM10, SORL1, IGLL1, SPTBN1, NCAPG2, USP7, FUS, KIF14, CENPE, CDC20, PFKFB3, KIF23, KIF20A, ATAD2, ATP1A1, CEACAM8, SFPQ, FERMT2, LEF1, HNRNPU, HSPA8, NR2F1, HMGB2, DLGAP5, PRTN3,
CANX, BUB1, GLUL, MKI67, IGFBP5, HNRNPM, MSX1, PAPOLA, DBF4, RNASE1, CCNB2, ASCL1, PTTG1, CRISP3, TTK, FAM171A1, INSIG1, TRMT5, TENT5A, CASP10, NMT2, ZIC1, SKA1, NEIL3, CEACAM6,
HNRNPA3, MAGEA3, FKBP5, MYH11, NEK2, PLK1, GNB1, SPDL1, UGP2, GPRC5B, VSIG4, GABRP, HSPD1, TPSB2, BAZ1B, MYBL1, PTX3, AURKA, CKAP5, SHCBP1, WT1, HMGB1, PIMREG, CCNF, TPM4,
DEFA4, UBE2C, PCDH9, MGAM, HUWE1, SRRM1, LTF, SET, BCLAF1, RHOBTB3, TUBB4B, ACSM3, FBXO5, E2F2, NMU, ELANE, MYB, FABP7, MMP8, TARP, DEPDC1, PARPBP, LCN2, KIFC1, CENPF,
ANP32B, NDC1, ANP32E, ELF5, TULP4, GREB1, ARL6IP1, KIF11, CDCA8, COLEC12, ALDH1A2, C1QB, CCT6A, RTN3, SMC4, LAMP1, IMPA2, SEC63, FOLR1
